Organism: Homo sapiens
Source: Enrichr library LINCS L1000 Chem Pert
Set type: genes differentially expressed after treatment with a drug or compound
Resource: https://clue.io/

Up-regulated or higher (150):
NOL3, NPEPL1, TARBP1, GOLGA8B, CDIPT, SFRP4, GCC2, CDK19, PDLIM5, MAP7, CAMLG, NPDC1, KLK3, LAMA5, LOC399491, RPL22, QARS, RPL36, PILRB, SORL1, P4HTM, RASSF2, HSP90B1, PPL, C1QB,
SEMA4C, GOLGA8H, MLPH, PCMTD2, LGALS8, RPL31, LAMB2, ABCA1, ALG13, PIEZO1, ATMIN, SELENOP, GREB1, MZF1, EIF2D, RGS10, AMIGO2, ZNF83, TUSC3, PDIA5, JAG1, SPDEF, CIRBP, LGALS3BP, EFNA1,
BASP1, SEMA3C, OGT, WT1, NOTCH2NLA, IMPDH2, VPS51, FOLH1, CSGALNACT1, TOMM20, MAOA, PDZD2, STON1, STAR, RGS2, IRS1, TMEM63A, WASHC4, EGFR, RGS5, CST1, ATP9A, LOC100506168, CD163, GALNT7,
SPARCL1, MARCKS, LAMA3, BCAM, HERC6, ECHDC2, ZBTB16, TXNIP, DUSP1, XIST, KLK2, LRIG1, LAMC2, TPP1, NPIPB3, NPIPA1, IGF1R, TNFRSF21, DAPK1, KDM5B, IRF7, OBSL1, SLC35E2B, LOC100505650, ID4,
ITGA3, PKD1P1, SEZ6L2, ARID5B, FXR1, CST3, PTN, IDS, ABCC4, TM4SF1, LAPTM5, PRG2, ARID4B, ORC1, IDUA, FNDC3B, KLK5, IGFBP3, ZNF91, CD55, LAMP2, RPS6KA2, SLC25A6, ACP3, GOLGB1,
SLC75A1, RNASET2, SPATA20, MAN2B1, CCNL2, IFI6, CSNK1D, DUSP4, GOLGA8A, LDOC1, CPE, SAT1, KCNN2, IRS2, PNISR, RBPJ, ETV1, TNFSF10, ZMIZ1, ACSL3, TENT5A, H2AC25, NOP53, RSRP1, GOLM1

Down-regulated or lower (156):
ADM, AK1, AKR1B10, APOBEC3B, ASF1B, ASNS, ASS1, ATAD2, ATF3, ATF5, BIRC5, BLM, BRCA1, BTG3, BUB1, CCNA2, CD69, CDC25A, CDC42, CDC45, CDC6, CDCA4, CDK1, CDK2, CDKN1A,
CDKN3, CEBPG, CENPM, CENPU, CEP55, CHAF1B, CHEK2, CKS1B, CKS2, CLIC4, CSTA, CYP1B1, DBI, DCK, DDIT4, DHFR, DLGAP5, DTL, EBP, EIF4EBP1, EIF5A, ELOVL6, EXO1, EZH2, FABP1,
FANCI, FEN1, FOXM1, FRZB, GARS1, GATA3, GBP1, GCLM, GGCT, GGH, GINS1, GINS2, GTSE1, H2AX, H2AZ1, H4C3, HAT1, HMGB1, HMGB2, HOXC10, IDI1, KIF15, KIF4A, KMO, LIG1,
LMNB1, LMO4, LSM4, MAD2L1, MAMLD1, MARS1, MBP, MCAM, MCM10, MCM3, MCM4, MCM5, MCM6, MELK, MKI67, MYBL2, NAT1, NCAPH, NEK2, NEMP1, NQO1, NTRK2, OLFM1, PBK, PCK2,
PCLAF, PCNA, PHGDH, PIK3R3, PIP, PLPBP, PMAIP1, PNP, POLA2, POLE2, PRC1, PSAT1, PSMG1, PSPH, PTTG1, RAB11FIP1, RAD51, RCAN1, RFC2, RFC3, RFC4, RFC5, RNASEH2A, RPL39L, RRM1,
RRM2, SERPINA6, SHCBP1, SKP2, SLC1A4, SLC2A3, SLC7A5, SNAP25, SPC25, STC2, STMN1, STMN2, SUV39H1, TACC3, TFRC, TIGAR, TIMELESS, TK1, TMEM47, TMEM97, TMPO, TOP2A, TPX2, TRAC, TRIP13,
TUBG1, TYMS, UBE2C, VRK1, WARS1, ZWINT

Gene list: LJP006 LNCAP 24H-torin-1-0.12
